Organism: Mus musculus
Source: Enrichr library RNAseq Automatic GEO Signatures Mouse
Set type: genes differentially expressed between conditions of a GEO RNA-seq study

Up-regulated or higher (250):
2310033P09Rik, Aagab, Abca1, Acsl5, Ahcyl, Akap11, Aldoa, Alg10, Ammecr1, Ammecr1l, Angpt1, Arfgap1, Arhgap29, Ark2n, Atf4, Atp5pb, Bgn, Bhlhe40, Bmper, Cacybp, Capza2, Ccdc47, Cdr2, Cebpg, Chchd3,
Chd4, Chic1, Cldn15, Clpb, Cmas, Cmtm6, Cnih1, Coa5, Cobll1, Col3a1, Copz1, Copz2, Cul2, Cux1, Ddx52, Desi1, Dhx40, Dnajb14, Dnajc3, Dync1li2, Eaf1, Ece1, Efemp2, Eif1a, Eif2s2,
Eif3m, Eif4b, Ell2, Elp3, Eml4, Eno1, Eno1b, Ensa, Ern1, Ero1a, Exoc5, Fam120a, Fam162a, Fam171a2, Fau, Fbln2, Fem1b, Galk1, Gapdh, Gars1, Ggps1, Ghitm, Gldc, Gm13394, Gm4735,
Gm7336, Gmppb, Gnl3l, Gorab, Gpatch2, Gpbp1, Gpi1, Gpld1, Gpr180, Grhpr, Gys1, H1f2, H2bc4, H4c18, Hdlbp, Hk2, Hpcal1, Hsp90ab1, Hspa5, Hspa9, Ift20, Igf2bp3, Il33, Isoc1, Jpt2,
Kcnj15, Kif5b, Kpna4, Kpna6, Larp4b, Ldha, Llph, Lman1, Lmln, Lmo4, Lrg1, Lrrc59, Ltbp3, Luzp1, Magt1, Manbal, Mbtd1, Med14, Med8, Mfsd8, Mier1, Mmadhc, Mmgt2, Mn1, Mob1a,
Mob1b, Mocs2, Mpdu1, Mtap, Mthfd1l, Mxi1, N4bp2, Nabp2, Naxd, Necap1, Nkap, Nme2, Nus1, Ogfod1, Ostc, P3h1, P4hb, Pafah1b1, Pak1ip1, Pbrm1, Peg10, Pgam1, Pgk1, Pgm2, Pgp,
Picalm, Pitpnm1, Pja2, Plod2, Plod3, Plpp1, Pmepa1, Pofut1, Polr3d, Pomp, Pon2, Ppp1r3c, Pprc1, Prl2c3, Prrc1, Purb, Rab33b, Rbm7, Rcn3, Reep5, Rnf138, Rnf170, Rnf44, Rnf7, Rtkn,
Samd8, Samtor, Scamp4, Scarb2, Scoc, Sec22b, Seh1l, Selenos, Septin6, Serp1, Serpine1, Sfxn2, Slc33a1, Slc35a2, Slc35d1, Slc36a4, Slc39a7, Slc7a1, Slpi, Smad5, Smarcc2, Smg9, Smim13, Spire1, Spty2d1,
Ssr1, Ssr2, Stim2, Surf4, Syvn1, Tcea1, Ten1, Tgfbr1, Thy1, Tkt, Tmed7, Tmem135, Tmem208, Tmem33, Tmem39a, Tmem94, Tmem97, Tnxb, Tpi1, Tram1, Trarg1, Trim44, Trip11, Trmt61a, Uba1,
Ube2z, Ubr7, Ufsp2, Uhmk1, Uqcrq, Uso1, Usp14, Usp46, Vamp3, Vhl, Vps37a, Vps4b, Wdr37, Xpot, Ykt6, Ywhaz, Zbtb1, Zcchc24, Zdhhc20, Zdhhc21, Zfp106, Zfp512, Zmpste24, Znrf2, Znrf3

Down-regulated or lower (250):
Tbc1d10a, Inpp4a, Dyrk1a, Ddhd1, Lrrc1, Fbxw7, Sp4, Bok, Synj1, Zmynd11, Kdm1b, Pxn, Rabgap1, Nelfb, Tmem243, Ninl, Ncoa2, Maf, Zfp217, Mex3d, Zfp229, Tpst1, Bmi1, Abl1, Tmem65,
Man1a2, Hspbap1, Ppp4r2, Ctdsp1, Cyfip1, Mllt1, Tnrc6c, Msl1, Kansl1l, Ttc5, Slc4a8, Txnip, Pygb, Meis1, Cabin1, Map3k12, Zfp422, Casp7, Akap13, Stt3b, Raly, Eps15, Nxpe3, Sesn1, Inpp5e,
Masp1, Pskh1, Bcl9, Gm10638, Polr2a, Trpm7, Aebp2, Thap6, Phf13, Rap2b, Rnaset2a, Foxn3, Zdhhc8, Ctnna1, Ggt7, Tpmt, Plod1, Gstk1, Nek8, Zmym6, Snrnp200, Lrfn4, Mtmr12, Smad4, Dzip1,
Chrnb2, Dpp9, Ier5, Gnpda2, Cdc42bpb, Arhgap18, Hlcs, Arl2bp, Hdx, Pknox1, Slc19a2, Arhgap35, Shisa4, Man1b1, Myo9a, Dnajc16, Iffo1, Zscan26, Acd, Commd3, Id2, Elovl4, Wdr6, Pcid2, Pgap1,
Rc3h2, Erlin1, Tmem181a, Ralbp1, Id4, Klhl28, Rcbtb1, Otud7b, Rnf38, Cpm, Erbb2, Atrnl1, Mb21d2, Stx6, Cc2d1b, Slc35f5, St3gal2, Hddc3, Ralb, Rab11fip3, Rufy3, Rnf227, Yap1, Lmtk2, Retreg2,
Pofut4, Foxo3, R3hdm2, Ptpra, Lrch1, Serac1, Ttc3, Sertad1, Chst2, Clstn1, Tbc1d25, Twf2, Carmil3, Cenpb, Arf5, Fzd7, Gtf2a1, Llgl1, Mgat4b, Crebbp, Ddhd2, Ilf3, Stam, Twist2, Cdk16,
Dglucy, Tada3, Tax1bp3, Cul9, Tbc1d22b, Rdh14, Snx18, Usp27x, Asb8, Dennd5a, Patz1, Arl13b, Gm5617, Sestd1, Crot, Slc35e3, Tmem203, Cfap20, Zer1, Atxn7l3b, Mbip, Bcl7c, Ccdc92, Rnf220, Ppp6r1,
Siva1, Rbck1, Cep19, Sanbr, Tbc1d5, Gpatch8, Mettl6, Pkn2, AU040320, Zfp365, Zfp953, Cdkn1b, Trappc8, Scap, Psrc1, Fgfr1op2, 1110038F14Rik, Ferry3, Ano3, Pigh, Mbtps1, Diaph1, Srpk2, Map3k7, Esco1,
Fbxw11, Ttc39c, Rnf169, Map2k3, Dpysl2, Cdk20, Plpbp, Scand1, Cdh2, Dcbld2, Gdpd5, Eps15l1, Prkd3, Tbccd1, Arl6, Tmem184c, Pafah2, Qrich1, Invs, Ppic, Inka2, Pik3r3, Cpt1c, Ssbp2, Sdhaf4,
Igsf3, Nek9, Zfp444, Angel2, Srd5a3, Acap2, Cep70, Yme1l1, Ap1g1, Hdac6, Exd1, Plcg1, Ndfip2, Ttbk2, Gatb, Sdcbp, Ssbp3, Trp53inp1, Ei24, Acad10, Rgma, Egln2, Ppil2, Wdr24, Ptdss1

Gene list: 14-3-3Ζ Cycle Gli3-Dependent P27Kip GSE60745 1
Study: GSE60745
